# Ropivacaine (hydrochloride monohydrate)_hTERT-HPNE

Organism: Homo sapiens
Source: Harmonizome dataset Tahoe Therapeutics Tahoe 100M Perturbation Atlas
Set type: drug perturbation
Association: gene-drug perturbation associations by differential expression of gene following drug perturbation
Measurement: gene expression by RNA-seq

Ropivacaine (hydrochloride monohydrate) perturbation in hTERT-HPNE cell line (Tahoe Therapeutics)

Increased expression (100):
- HMGA2 (high mobility group AT-hook 2)
- MYO10 (myosin X)
- AKAP12 (A-kinase anchoring protein 12)
- EMP1 (epithelial membrane protein 1)
- NALF1 (NALCN channel auxiliary factor 1)
- MMP1 (matrix metallopeptidase 1)
- PITPNC1 (phosphatidylinositol transfer protein cytoplasmic 1)
- PAPPA (pappalysin 1)
- ADAMTS12 (ADAM metallopeptidase with thrombospondin type 1 motif 12)
- PRKG1 (protein kinase cGMP-dependent 1)
- NAV1 (neuron navigator 1)
- ADAMTS6 (ADAM metallopeptidase with thrombospondin type 1 motif 6)
- ARHGAP22 (Rho GTPase activating protein 22)
- INHBA (inhibin subunit beta A)
- COL6A1 (collagen type VI alpha 1 chain)
- EGFR (epidermal growth factor receptor)
- FMNL2 (formin like 2)
- HLA-B (major histocompatibility complex, class I, B)
- AHNAK (AHNAK nucleoprotein)
- SAMD3 (sterile alpha motif domain containing 3)
- KIAA1549L (KIAA1549 like)
- CLMP (CXADR like cell adhesion molecule)
- DIAPH2 (diaphanous related formin 2)
- OXR1 (oxidation resistance 1)
- LPP (LIM domain containing preferred translocation partner in lipoma)
- MAML3 (mastermind like transcriptional coactivator 3)
- SIPA1L3 (signal induced proliferation associated 1 like 3)
- CXCL8 (C-X-C motif chemokine ligand 8)
- MMAB (metabolism of cobalamin associated B)
- CDH13 (cadherin 13)
- COL1A1 (collagen type I alpha 1 chain)
- NPTX1 (neuronal pentraxin 1)
- FOXP1 (forkhead box P1)
- COL6A2 (collagen type VI alpha 2 chain)
- TMSB10 (thymosin beta 10)
- DCBLD2 (discoidin, CUB and LCCL domain containing 2)
- EXT1 (exostosin glycosyltransferase 1)
- TMEM158 (transmembrane protein 158)
- NCKAP5 (NCK associated protein 5)
- RABGEF1 (RAB guanine nucleotide exchange factor 1)
- CAPN2 (calpain 2)
- VCL (vinculin)
- COL6A3 (collagen type VI alpha 3 chain)
- IMMP2L (inner mitochondrial membrane peptidase subunit 2)
- PDE3A (phosphodiesterase 3A)
- MAP4K4 (mitogen-activated protein kinase kinase kinase kinase 4)
- MYO1E (myosin IE)
- RAI14 (retinoic acid induced 14)
- RPS27A (ribosomal protein S27a)
- CA12 (carbonic anhydrase 12)
- AGAP1 (ArfGAP with GTPase domain, ankyrin repeat and PH domain 1)
- PALM2AKAP2 (PALM2 and AKAP2 fusion)
- WNT2B (Wnt family member 2B)
- FRMD4A (FERM domain containing 4A)
- IGF1R (insulin like growth factor 1 receptor)
- APBB2 (amyloid beta precursor protein binding family B member 2)
- SYNJ2 (synaptojanin 2)
- MYADM (myeloid associated differentiation marker)
- PRRX1 (paired related homeobox 1)
- DNER (delta/notch like EGF repeat containing)
- PTPRG (protein tyrosine phosphatase receptor type G)
- GLIS3 (GLIS family zinc finger 3)
- CAVIN1 (caveolae associated protein 1)
- LTBP1 (latent transforming growth factor beta binding protein 1)
- AFF3 (ALF transcription elongation factor 3)
- KITLG (KIT ligand)
- EXOC4 (exocyst complex component 4)
- WDR1 (WD repeat domain 1)
- COL5A1 (collagen type V alpha 1 chain)
- RASA3 (RAS p21 protein activator 3)
- ASPH (aspartate beta-hydroxylase)
- TPT1 (tumor protein, translationally-controlled 1)
- PTPN12 (protein tyrosine phosphatase non-receptor type 12)
- HIPK2 (homeodomain interacting protein kinase 2)
- FRMD6 (FERM domain containing 6)
- IGF2BP2 (insulin like growth factor 2 mRNA binding protein 2)
- MYO9B (myosin IXB)
- MYO9A (myosin IXA)
- FBN1 (fibrillin 1)
- MCL1 (MCL1 apoptosis regulator, BCL2 family member)
- KAT6B (lysine acetyltransferase 6B)
- KCNMA1 (potassium calcium-activated channel subfamily M alpha 1)
- MYO1D (myosin ID)
- PDLIM5 (PDZ and LIM domain 5)
- ITGA2 (integrin subunit alpha 2)
- MAGI2 (membrane associated guanylate kinase, WW and PDZ domain containing 2)
- MSN (moesin)
- MT2A (metallothionein 2A)
- CEMIP (cell migration inducing hyaluronidase 1)
- TMEM165 (transmembrane protein 165)
- MTSS1 (MTSS I-BAR domain containing 1)
- ZMYND8 (zinc finger MYND-type containing 8)
- EHBP1 (EH domain binding protein 1)
- PTGS2 (prostaglandin-endoperoxide synthase 2)
- MAML2 (mastermind like transcriptional coactivator 2)
- EFCAB13 (EF-hand calcium binding domain 13)
- SRGAP1 (SLIT-ROBO Rho GTPase activating protein 1)
- SYNE1 (spectrin repeat containing nuclear envelope protein 1)
- SGIP1 (SH3GL interacting endocytic adaptor 1)
- TANC2 (tetratricopeptide repeat, ankyrin repeat and coiled-coil containing 2)

Decreased expression (100):
GAPDH VIM HSPA5 MYH9 HSP90AB1 ELL2 SOD2 GBE1 COL1A2 P4HB PKM ITGB1 FTL PABPC1 FAM13A PTMA LDHA FN1 NDRG1 SPAG9 ALCAM FNDC3B DST NAMPT PLOD2
RPS6 ERO1A GOLGA4 B2M REV3L RPL23 TGFBI MARCKS ATP2B1 MDM2 ADM PCBP2 SLC2A3 NBAS RPLP1 LOX NUP58 CALU AP3B1 ZNF292 LOC112694756 HMGB2 USP3 EIF4A1 ANXA2
RUNX1 TFPI SPTBN1 SEC24D COL4A1 OGA LGALS1 TAF1D KDM3A EIF1 PDE4D HELZ LMAN1 MAP1B CLTC SRGN TOP2A MORF4L2 YWHAZ MYOF SQSTM1 CLINT1 COPA TTC3 CORO1C
TXNIP EPAS1 SLC6A6 PFN1 PDIA3 RPL19 COL8A1 NPM1 SUCO PIK3C2A LAMC1 SPARC KPNB1 COL3A1 LCORL CENPF TPI1 VMP1 YBX1 ACBD3 ANKRD17 RPL11 ZFC3H1 MSI2 ETS1
